# AT 406

Organism: Homo sapiens
Source: Enrichr library Proteomics Drug Atlas 2023
Set type: proteins whose abundance changes after treatment with a compound
Resource: https://www.nature.com/articles/s41587-022-01539-0

Up-regulated or higher (146):
- ADCY9 (adenylate cyclase 9)
- AKT1S1 (AKT1 substrate 1)
- ALG11 (ALG11 alpha-1,2-mannosyltransferase)
- AMD1 (adenosylmethionine decarboxylase 1)
- AMMECR1L (AMMECR1 like)
- ANKH (ANKH inorganic pyrophosphate transport regulator)
- ANKRD36C (ankyrin repeat domain 36C)
- APBA3 (amyloid beta precursor protein binding family A member 3)
- APOB (apolipoprotein B)
- ARSB (arylsulfatase B)
- ATG2A (autophagy related 2A)
- AXL (AXL receptor tyrosine kinase)
- BAG4 (BAG cochaperone 4)
- BCL2L12 (BCL2 like 12)
- BID (BH3 interacting domain death agonist)
- BMP4 (bone morphogenetic protein 4)
- BTBD7 (BTB domain containing 7)
- C2CD4C (C2 calcium dependent domain containing 4C)
- CASP4 (caspase 4)
- CCNQ (cyclin Q)
- CCNYL1 (cyclin Y like 1)
- CCSER2 (coiled-coil serine rich protein 2)
- CDC42EP3 (CDC42 effector protein 3)
- CELSR2 (cadherin EGF LAG seven-pass G-type receptor 2)
- CELSR3 (cadherin EGF LAG seven-pass G-type receptor 3)
- CHM (CHM Rab escort protein)
- CMTM6 (CKLF like MARVEL transmembrane domain containing 6)
- CNTLN (centlein)
- CPEB4 (cytoplasmic polyadenylation element binding protein 4)
- DGKE (diacylglycerol kinase epsilon)
- DNAJC14 (DnaJ heat shock protein family (Hsp40) member C14)
- DOCK10 (dedicator of cytokinesis 10)
- EIF4EBP1 (eukaryotic translation initiation factor 4E binding protein 1)
- ENGASE (endo-beta-N-acetylglucosaminidase)
- ERBB3 (erb-b2 receptor tyrosine kinase 3)
- F2RL1 (F2R like trypsin receptor 1)
- FAM161A (FAM161 centrosomal protein A)
- FANCB (FA complementation group B)
- FBXL19 (F-box and leucine rich repeat protein 19)
- FBXO46 (F-box protein 46)
- FBXW11 (F-box and WD repeat domain containing 11)
- FCHO1 (FCH and mu domain containing endocytic adaptor 1)
- FGFR1OP2 (FGFR1 oncogene partner 2)
- G3BP2 (G3BP stress granule assembly factor 2)
- GAS6 (growth arrest specific 6)
- GLIPR2 (GLI pathogenesis related 2)
- GNAZ (G protein subunit alpha z)
- GNB1L (G protein subunit beta 1 like)
- GRK5 (G protein-coupled receptor kinase 5)
- HAX1 (HCLS1 associated protein X-1)
- HCFC2 (host cell factor C2)
- HELB (DNA helicase B)
- HRH1 (histamine receptor H1)
- HSPBAP1 (HSPB1 associated protein 1)
- IER3IP1 (immediate early response 3 interacting protein 1)
- IFIH1 (interferon induced with helicase C domain 1)
- KCTD18 (potassium channel tetramerization domain containing 18)
- KLF10 (KLF transcription factor 10)
- KLHDC3 (kelch domain containing 3)
- KMT2B (lysine methyltransferase 2B)
- KSR2 (kinase suppressor of ras 2)
- LEPROTL1 (leptin receptor overlapping transcript like 1)
- LMBR1 (limb development membrane protein 1)
- LRP1 (LDL receptor related protein 1)
- MAFK (MAF bZIP transcription factor K)
- MAN2A2 (mannosidase alpha class 2A member 2)
- MAP1LC3B2 (microtubule associated protein 1 light chain 3 beta 2)
- MARCHF7 (membrane associated ring-CH-type finger 7)
- MIEN1 (migration and invasion enhancer 1)
- MLPH (melanophilin)
- MTR (5-methyltetrahydrofolate-homocysteine methyltransferase)
- MTUS2 (microtubule associated scaffold protein 2)
- MYH3 (myosin heavy chain 3)
- NBR1 (NBR1 autophagy cargo receptor)
- NCOA6 (nuclear receptor coactivator 6)
- NLGN2 (neuroligin 2)
- NOVA2 (NOVA alternative splicing regulator 2)
- NR1D2 (nuclear receptor subfamily 1 group D member 2)
- NR1H2 (nuclear receptor subfamily 1 group H member 2)
- ODC1 (ornithine decarboxylase 1)
- OPA3 (outer mitochondrial membrane lipid metabolism regulator OPA3)
- OTUB2 (OTU deubiquitinase, ubiquitin aldehyde binding 2)
- PCGF3 (polycomb group ring finger 3)
- PHF13 (PHD finger protein 13)
- PKD2 (polycystin 2, transient receptor potential cation channel)
- PLEKHH3 (pleckstrin homology, MyTH4 and FERM domain containing H3)
- PLEKHN1 (pleckstrin homology domain containing N1)
- PLSCR3 (phospholipid scramblase 3)
- PPP2R3C (protein phosphatase 2 regulatory subunit B''gamma)
- PRICKLE3 (prickle planar cell polarity protein 3)
- PRKRIP1 (PRKR interacting protein 1)
- PRR36 (proline rich 36)
- PSIP1 (PC4 and SRSF1 interacting protein 1)
- PUS10 (pseudouridine synthase 10)
- RALGAPA2 (Ral GTPase activating protein catalytic subunit alpha 2)
- RAP1B (RAP1B, member of RAS oncogene family)
- RAPGEF5 (Rap guanine nucleotide exchange factor 5)
- RFK (riboflavin kinase)
- RGS19 (regulator of G protein signaling 19)
- RNF13 (ring finger protein 13)
- RPGR (retinitis pigmentosa GTPase regulator)
- RPP21 (ribonuclease P subunit p21)
- SATB2 (SATB homeobox 2)
- SBNO2 (strawberry notch homolog 2)
- SLC12A6 (solute carrier family 12 member 6)
- SLC1A3 (solute carrier family 1 member 3)
- SLC29A2 (solute carrier family 29 member 2)
- SLC35A3 (solute carrier family 35 member A3)
- SLC38A2 (solute carrier family 38 member 2)
- SLC6A6 (solute carrier family 6 member 6)
- SLC7A6 (solute carrier family 7 member 6)
- SNX16 (sorting nexin 16)
- SP110 (SP110 nuclear body protein)
- SPATA2 (spermatogenesis associated 2)
- SRXN1 (sulfiredoxin 1)
- STK25 (serine/threonine kinase 25)
- SVBP (small vasohibin binding protein)
- SYNE4 (spectrin repeat containing nuclear envelope family member 4)
- TAX1BP1 (Tax1 binding protein 1)
- TBC1D13 (TBC1 domain family member 13)
- TEC (tec protein tyrosine kinase)
- THEMIS2 (thymocyte selection associated family member 2)
- TINAGL1 (tubulointerstitial nephritis antigen like 1)
- TINF2 (TERF1 interacting nuclear factor 2)
- TLL2 (tolloid like 2)
- TMC4 (transmembrane channel like 4)
- TMEM135 (transmembrane protein 135)
- TNFRSF21 (TNF receptor superfamily member 21)
- TNFSF9 (TNF superfamily member 9)
- TRDMT1 (tRNA aspartic acid methyltransferase 1)
- TTC8 (tetratricopeptide repeat domain 8)
- TTLL4 (tubulin tyrosine ligase like 4)
- TYMS (thymidylate synthetase)
- UBE2G2 (ubiquitin conjugating enzyme E2 G2)
- UBE2W (ubiquitin conjugating enzyme E2 W)
- USP19 (ubiquitin specific peptidase 19)
- USP37 (ubiquitin specific peptidase 37)
- WDR35 (WD repeat domain 35)
- XIAP (X-linked inhibitor of apoptosis)
- XIRP2 (xin actin binding repeat containing 2)
- ZHX2 (zinc fingers and homeoboxes 2)
- ZNF275 (zinc finger protein 275)
- ZNF440 (zinc finger protein 440)
- ZNF689 (zinc finger protein 689)
- ZNF696 (zinc finger protein 696)
- ZUP1 (zinc finger containing ubiquitin peptidase 1)

Down-regulated or lower (145):
- CRTC1 (CREB regulated transcription coactivator 1)
- ZNF814 (zinc finger protein 814)
- ZNF444 (zinc finger protein 444)
- CTHRC1 (collagen triple helix repeat containing 1)
- ZNF799 (zinc finger protein 799)
- SHROOM1 (shroom family member 1)
- NDUFS6 (NADH:ubiquinone oxidoreductase subunit S6)
- DUSP14 (dual specificity phosphatase 14)
- ANAPC11 (anaphase promoting complex subunit 11)
- TPP1 (tripeptidyl peptidase 1)
- TTYH2 (tweety family member 2)
- RAB5IF (RAB5 interacting factor)
- HAUS7 (HAUS augmin like complex subunit 7)
- SYN2 (synapsin II)
- RPS6KC1 (ribosomal protein S6 kinase C1)
- HINT3 (histidine triad nucleotide binding protein 3)
- DAPK1 (death associated protein kinase 1)
- DESI1 (desumoylating isopeptidase 1)
- RPS4Y1 (ribosomal protein S4 Y-linked 1)
- CNTNAP3 (contactin associated protein family member 3)
- MOSPD3 (motile sperm domain containing 3)
- MCRIP2 (MAPK regulated corepressor interacting protein 2)
- RAMAC (RNA guanine-7 methyltransferase activating subunit)
- PLEKHA2 (pleckstrin homology domain containing A2)
- EIF2B4 (eukaryotic translation initiation factor 2B subunit delta)
- IFI30 (IFI30 lysosomal thiol reductase)
- MEGF8 (multiple EGF like domains 8)
- FLYWCH1 (FLYWCH-type zinc finger 1)
- KMT5C (lysine methyltransferase 5C)
- PITHD1 (PITH domain containing 1)
- WASHC3 (WASH complex subunit 3)
- FHIT (fragile histidine triad diadenosine triphosphatase)
- PCDH1 (protocadherin 1)
- TRIP11 (thyroid hormone receptor interactor 11)
- TACC3 (transforming acidic coiled-coil containing protein 3)
- NEBL (nebulette)
- IGFBP2 (insulin like growth factor binding protein 2)
- LRFN3 (leucine rich repeat and fibronectin type III domain containing 3)
- ANXA6 (annexin A6)
- GOLGA1 (golgin A1)
- TYSND1 (trypsin like peroxisomal matrix peptidase 1)
- TMEM9 (transmembrane protein 9)
- CALB2 (calbindin 2)
- PITX2 (paired like homeodomain 2)
- MT1E (metallothionein 1E)
- COL11A1 (collagen type XI alpha 1 chain)
- FTL (ferritin light chain)
- SUPT3H (SPT3 homolog, SAGA and STAGA complex component)
- UBE3B (ubiquitin protein ligase E3B)
- CRTC3 (CREB regulated transcription coactivator 3)
- PLEKHA6 (pleckstrin homology domain containing A6)
- FBXL8 (F-box and leucine rich repeat protein 8)
- GLDC (glycine decarboxylase)
- BIRC2 (baculoviral IAP repeat containing 2)
- MCM9 (minichromosome maintenance 9 homologous recombination repair factor)
- SMYD5 (SMYD family member 5)
- MADD (MAP kinase activating death domain)
- CALCOCO1 (calcium binding and coiled-coil domain 1)
- SP140 (SP140 nuclear body protein)
- ALDH3B1 (aldehyde dehydrogenase 3 family member B1)
- CCNA1 (cyclin A1)
- LAP3 (leucine aminopeptidase 3)
- NEK6 (NIMA related kinase 6)
- ACTBL2 (actin beta like 2)
- CBLC (Cbl proto-oncogene C)
- PHLDA3 (pleckstrin homology like domain family A member 3)
- CERS4 (ceramide synthase 4)
- ZBTB41 (zinc finger and BTB domain containing 41)
- TMEM177 (transmembrane protein 177)
- JPT2 (Jupiter microtubule associated homolog 2)
- TFAP4 (transcription factor AP-4)
- ROGDI (rogdi atypical leucine zipper)
- SEMA3B (semaphorin 3B)
- SENP8 (SUMO peptidase family member, NEDD8 specific)
- ZNF490 (zinc finger protein 490)
- SRSF9 (serine and arginine rich splicing factor 9)
- ATXN7L1 (ataxin 7 like 1)
- LTO1 (LTO1 maturation factor of ABCE1)
- ARHGEF40 (Rho guanine nucleotide exchange factor 40)
- GPAM (glycerol-3-phosphate acyltransferase, mitochondrial)
- METAP1D (methionyl aminopeptidase type 1D, mitochondrial)
- ATP8B1 (ATPase phospholipid transporting 8B1)
- ZC3H10 (zinc finger CCCH-type containing 10)
- CCDC138 (coiled-coil domain containing 138)
- PDLIM1 (PDZ and LIM domain 1)
- PPP1R11 (protein phosphatase 1 regulatory inhibitor subunit 11)
- TMPPE (transmembrane protein with metallophosphoesterase domain)
- POFUT4 (protein O-fucosyltransferase 4)
- MSLN (mesothelin)
- MT2A (metallothionein 2A)
- WNK2 (WNK lysine deficient protein kinase 2)
- CCDC158 (coiled-coil domain containing 158)
- DIABLO (diablo IAP-binding mitochondrial protein)
- PRDX4 (peroxiredoxin 4)
- SGCE (sarcoglycan epsilon)
- HACL1 (2-hydroxyacyl-CoA lyase 1)
- SRPX (sushi repeat containing protein X-linked)
- TMEM106C (transmembrane protein 106C)
- BIRC6 (baculoviral IAP repeat containing 6)
- LAMA3 (laminin subunit alpha 3)
- PIP5K1C (phosphatidylinositol-4-phosphate 5-kinase type 1 gamma)
- CRY1 (cryptochrome circadian regulator 1)
- EXTL2 (exostosin like glycosyltransferase 2)
- PGPEP1 (pyroglutamyl-peptidase I)
- WTAP (WT1 associated protein)
- HOXA10 (homeobox A10)
- MFSD6 (major facilitator superfamily domain containing 6)
- EPM2AIP1 (EPM2A interacting protein 1)
- SIGIRR (single Ig and TIR domain containing)
- TBC1D20 (TBC1 domain family member 20)
- NHSL1 (NHS like 1)
- ZNF397 (zinc finger protein 397)
- RNF126 (ring finger protein 126)
- DERA (deoxyribose-phosphate aldolase)
- MED22 (mediator complex subunit 22)
- PACSIN1 (protein kinase C and casein kinase substrate in neurons 1)
- OGFOD2 (2-oxoglutarate and iron dependent oxygenase domain containing 2)
- SLC23A2 (solute carrier family 23 member 2)
- RCAN1 (regulator of calcineurin 1)
- RASSF7 (Ras association domain family member 7)
- FLNB (filamin B)
- MT1X (metallothionein 1X)
- LYST (lysosomal trafficking regulator)
- NDFIP2 (Nedd4 family interacting protein 2)
- CYB5D2 (cytochrome b5 domain containing 2)
- PRKCSH (PRKCSH beta subunit of glucosidase II)
- MAX (MYC associated transcriptional regulator X)
- GEMIN8 (gem nuclear organelle associated protein 8)
- TANK (TRAF family member associated NFKB activator)
- JUN (Jun proto-oncogene, AP-1 transcription factor subunit)
- CEP85 (centrosomal protein 85)
- GINS2 (GINS complex subunit 2)
- SERPINE1 (serpin family E member 1)
- MMACHC (metabolism of cobalamin associated C)
- FAAH (fatty acid amide hydrolase)
- MCRIP1 (MAPK regulated corepressor interacting protein 1)
- RIN3 (Ras and Rab interactor 3)
- BLOC1S4 (biogenesis of lysosomal organelles complex 1 subunit 4)
- RCN1 (reticulocalbin 1)
- TRAF3IP2 (TRAF3 interacting protein 2)
- COL13A1 (collagen type XIII alpha 1 chain)
- FER1L5 (fer-1 like family member 5)
- CHURC1 (churchill domain containing 1)
- DIP2C (DIP2 acetate--CoA ligase C (putative))
- BLOC1S3 (biogenesis of lysosomal organelles complex 1 subunit 3)
